Organism: Homo sapiens
Source: Enrichr library LINCS L1000 Chem Pert
Set type: genes differentially expressed after treatment with a drug or compound
Resource: https://clue.io/

Up-regulated or higher (64):
AAGAB, AASS, ABCE1, ACTL7A, AMDHD2, ANXA2P2, ARHGAP19, ARHGAP22, ARHGAP28, ARSD, ATRAID, B3GNT1, BAG3, BCL7C, C2CD5, CAPRIN1, CCKAR, CCND2, CD8B, CPD, CPSF4, CRBN, CREB1, CTNNA3, DBI,
DDX4, DLD, DNAH3, DUT, EI24, GGCX, GNL3L, GPR135, HNRNPDL, INTS9, ITGA2, ITPKC, JPT2, KLHL35, LEPR, MAGOHB, MAPK1IP1L, MARS1, MYCBP2, NCR1, NPR2, ORC1, PEBP1, PNP, POLR2I,
PPP1R7, PRPF18, PSMF1, RFX1, RNPS1, SEC63, SMC4, TBC1D1, TCTN1, TIMM22, VIPAS39, WASHC3, XBP1, YME1L1

Down-regulated or lower (36):
ADGRE5, ADM, AKTIP, ALDH3A2, ARFRP1, ARL2BP, ART3, ATP2B1, ATP6V0C, AURKA, BACE1, BATF, BRCA2, CBLB, CETN3, CIZ1, CLTA, CNOT6, CRB1, DIAPH1, DKFZP547G183, DRAP1, DRD1, DYRK1B, EAF2,
ERLIN1, GOLGB1, HCN2, HYOU1, IGFBP1, ITFG1, MCFD2, MICALL1, RARB, RMC1, SPP1

Gene set: CPC004 HCC515 24H-psb 06126-10.0
